CPC011 A549 6H-finasteride-10.0
Homo sapiens, Enrichr library LINCS L1000 Chem Pert

Set type: genes differentially expressed after treatment with a drug or compound
Resource: https://clue.io/

Up-regulated or higher (84):
ABCE1, ACRV1, ADARB1, ANKRD12, AP2S1, APMAP, ASAP2, ATF1, ATOSB, ATP6V1A, ATXN10, B9D2, BEX4, BIRC3, BNIP3, BTD, CASP1, CCDC30, CCKAR, CCNE2, CD81, CDC14A, CDK16, CDKL3, CMAS,
COCH, COPS7B, CRBN, CYSLTR2, DDX31, EPB41L1, FGF14, GFAP, GJB5, HAVCR1, HMOX1, HNRNPH3, HUNK, HUS1, IL22RA1, KCNA6, KCNK10, KDM4A, KIF22, KLHL26, KLK3, LRP3, MAP2K7, MAPK14, MARS1,
MVB12B, MYCBP2, NALF2, NFATC4, NPAS1, NPR1, NPRL3, NR3C1, NRF1, NRP1, OGDH, OPA1, PDE4DIP, PDIA5, PIGF, PMS2P5, POLDIP3, PPFIBP2, PPIA, PRDM5, PREPL, PTBP2, PTPN22, PTPRJ, SHTN1,
SLC27A3, SLC35A3, SYNRG, TAF1D, TBX2, TCFL5, TNFRSF25, TRPM3, WFDC8

Down-regulated or lower (83):
- ABCC3 (ATP binding cassette subfamily C member 3)
- ACTB (actin beta)
- AIMP2 (aminoacyl tRNA synthetase complex interacting multifunctional protein 2)
- ALDOB (aldolase, fructose-bisphosphate B)
- AMT (aminomethyltransferase)
- AMZ2 (archaelysin family metallopeptidase 2)
- ANGPT2 (angiopoietin 2)
- AP3S2 (adaptor related protein complex 3 subunit sigma 2)
- APC (APC regulator of Wnt signaling pathway)
- AQP1 (aquaporin 1 (Colton blood group))
- ASGR2 (asialoglycoprotein receptor 2)
- ASIC2 (acid sensing ion channel subunit 2)
- ATP2A3 (ATPase sarcoplasmic/endoplasmic reticulum Ca2+ transporting 3)
- ATRAID (all-trans retinoic acid induced differentiation factor)
- AURKA (aurora kinase A)
- BBX (BBX high mobility group box domain containing)
- BEND5 (BEN domain containing 5)
- BLOC1S1 (biogenesis of lysosomal organelles complex 1 subunit 1)
- C2 (complement C2)
- CACNB1 (calcium voltage-gated channel auxiliary subunit beta 1)
- CALCRL (calcitonin receptor like receptor)
- CALM1 (calmodulin 1)
- CALR (calreticulin)
- CCL5 (C-C motif chemokine ligand 5)
- CD320 (CD320 molecule)
- CD58 (CD58 molecule)
- CD84 (CD84 molecule)
- CDC42EP1 (CDC42 effector protein 1)
- CDK13 (cyclin dependent kinase 13)
- CDR1 (cerebellar degeneration related 1)
- CHD3 (chromodomain helicase DNA binding protein 3)
- CHL1 (cell adhesion molecule L1 like)
- CHMP1B (charged multivesicular body protein 1B)
- CIB2 (calcium and integrin binding family member 2)
- CLASP2 (cytoplasmic linker associated protein 2)
- COL19A1 (collagen type XIX alpha 1 chain)
- CRYGC (crystallin gamma C)
- CYP39A1 (cytochrome P450 family 39 subfamily A member 1)
- DAP (death associated protein)
- DBP (D-box binding PAR bZIP transcription factor)
- DDX19A (DEAD-box helicase 19A)
- DKC1 (dyskerin pseudouridine synthase 1)
- DOCK6 (dedicator of cytokinesis 6)
- DPF2 (double PHD fingers 2)
- EFHD1 (EF-hand domain family member D1)
- ELP4 (elongator acetyltransferase complex subunit 4)
- FAM193A (family with sequence similarity 193 member A)
- FBXO9 (F-box protein 9)
- FEZ1 (fasciculation and elongation protein zeta 1)
- FMO2 (flavin containing dimethylaniline monoxygenase 2)
- FOS (Fos proto-oncogene, AP-1 transcription factor subunit)
- FRS2 (fibroblast growth factor receptor substrate 2)
- FUBP1 (far upstream element binding protein 1)
- FUT9 (fucosyltransferase 9)
- GABRR2 (gamma-aminobutyric acid type A receptor subunit rho2)
- GBP2 (guanylate binding protein 2)
- GNG11 (G protein subunit gamma 11)
- GPATCH8 (G-patch domain containing 8)
- HESX1 (HESX homeobox 1)
- HLA-DRA (major histocompatibility complex, class II, DR alpha)
- HNRNPH2 (heterogeneous nuclear ribonucleoprotein H2)
- HOOK2 (hook microtubule tethering protein 2)
- IL6ST (interleukin 6 cytokine family signal transducer)
- ITCH (itchy E3 ubiquitin protein ligase)
- KCND3 (potassium voltage-gated channel subfamily D member 3)
- MAN2B1 (mannosidase alpha class 2B member 1)
- PAN2 (poly(A) specific ribonuclease subunit PAN2)
- PARP2 (poly(ADP-ribose) polymerase 2)
- PPIL2 (peptidylprolyl isomerase like 2)
- PPP1R7 (protein phosphatase 1 regulatory subunit 7)
- RAE1 (ribonucleic acid export 1)
- RBM48 (RNA binding motif protein 48)
- RETREG2 (reticulophagy regulator family member 2)
- RFX5 (regulatory factor X5)
- RGS5 (regulator of G protein signaling 5)
- RNMT (RNA guanine-7 methyltransferase)
- RPL23AP7 (ribosomal protein L23a pseudogene 7)
- SGCB (sarcoglycan beta)
- SPEN (spen family transcriptional repressor)
- TEX41 (testis expressed 41)
- TNFRSF4 (TNF receptor superfamily member 4)
- TP53 (tumor protein p53)
- UTP25 (UTP25 small subunit processome component)
